Organism: Homo sapiens
Source: Harmonizome dataset Tahoe Therapeutics Tahoe 100M Perturbation Atlas
Set type: drug perturbation
Association: gene-drug perturbation associations by differential expression of gene following drug perturbation
Measurement: gene expression by RNA-seq

Increased expression (100):
- AKAP12 (A-kinase anchoring protein 12)
- IGFBP1 (insulin like growth factor binding protein 1)
- SVIL (supervillin)
- ITGA2 (integrin subunit alpha 2)
- PDLIM5 (PDZ and LIM domain 5)
- SAMD4A (sterile alpha motif domain containing 4A)
- TIMP1 (TIMP metallopeptidase inhibitor 1)
- HIVEP2 (HIVEP zinc finger 2)
- ENO1 (enolase 1)
- GBE1 (1,4-alpha-glucan branching enzyme 1)
- DCBLD2 (discoidin, CUB and LCCL domain containing 2)
- ASPH (aspartate beta-hydroxylase)
- HSP90AB1 (heat shock protein 90 alpha family class B member 1)
- FAM107B (family with sequence similarity 107 member B)
- ATXN1 (ataxin 1)
- RPS18 (ribosomal protein S18)
- MT2A (metallothionein 2A)
- AGAP1 (ArfGAP with GTPase domain, ankyrin repeat and PH domain 1)
- INTS6 (integrator complex subunit 6)
- ABTB2 (ankyrin repeat and BTB domain containing 2)
- FAT1 (FAT atypical cadherin 1)
- MCL1 (MCL1 apoptosis regulator, BCL2 family member)
- ERRFI1 (ERBB receptor feedback inhibitor 1)
- SPTBN1 (spectrin beta, non-erythrocytic 1)
- EEF2 (eukaryotic translation elongation factor 2)
- EXT1 (exostosin glycosyltransferase 1)
- KYNU (kynureninase)
- ERN1 (endoplasmic reticulum to nucleus signaling 1)
- HMGA1 (high mobility group AT-hook 1)
- CCL20 (C-C motif chemokine ligand 20)
- MYH9 (myosin heavy chain 9)
- GMDS (GDP-mannose 4,6-dehydratase)
- RPL3 (ribosomal protein L3)
- DSPP (dentin sialophosphoprotein)
- MACF1 (microtubule actin crosslinking factor 1)
- POTEF (POTE ankyrin domain family member F)
- CRIM1 (cysteine rich transmembrane BMP regulator 1)
- ARIH1 (ariadne RBR E3 ubiquitin protein ligase 1)
- GRB10 (growth factor receptor bound protein 10)
- SMAD3 (SMAD family member 3)
- DTNA (dystrobrevin alpha)
- PCBP2 (poly(rC) binding protein 2)
- ITGB1 (integrin subunit beta 1)
- LPP (LIM domain containing preferred translocation partner in lipoma)
- FRMD5 (FERM domain containing 5)
- SOX9 (SRY-box transcription factor 9)
- APLP2 (amyloid beta precursor like protein 2)
- RPS12 (ribosomal protein S12)
- LARGE1 (LARGE xylosyl- and glucuronyltransferase 1)
- HPCAL1 (hippocalcin like 1)
- ANKRD1 (ankyrin repeat domain 1)
- DNAJC3 (DnaJ heat shock protein family (Hsp40) member C3)
- PITPNC1 (phosphatidylinositol transfer protein cytoplasmic 1)
- MYO5B (myosin VB)
- CANX (calnexin)
- FERMT2 (FERM domain containing kindlin 2)
- NPM1 (nucleophosmin 1)
- RPS17 (ribosomal protein S17)
- SPATS2L (spermatogenesis associated serine rich 2 like)
- TNS1 (tensin 1)
- ASAP1 (ArfGAP with SH3 domain, ankyrin repeat and PH domain 1)
- TPM3 (tropomyosin 3)
- DIAPH1 (diaphanous related formin 1)
- ZSWIM6 (zinc finger SWIM-type containing 6)
- PLEC (plectin)
- UBR4 (ubiquitin protein ligase E3 component n-recognin 4)
- CSGALNACT2 (chondroitin sulfate N-acetylgalactosaminyltransferase 2)
- HSPA5 (heat shock protein family A (Hsp70) member 5)
- STC2 (stanniocalcin 2)
- SLC41A2 (solute carrier family 41 member 2)
- SYNE1 (spectrin repeat containing nuclear envelope protein 1)
- PAWR (pro-apoptotic WT1 regulator)
- PPP1R15A (protein phosphatase 1 regulatory subunit 15A)
- ASAP2 (ArfGAP with SH3 domain, ankyrin repeat and PH domain 2)
- ITGA6 (integrin subunit alpha 6)
- RPS7 (ribosomal protein S7)
- MTHFD1L (methylenetetrahydrofolate dehydrogenase (NADP+ dependent) 1 like)
- LIMS1 (LIM zinc finger domain containing 1)
- TLE4 (TLE family member 4, transcriptional corepressor)
- KRT8 (keratin 8)
- MYO1E (myosin IE)
- PTPRN2 (protein tyrosine phosphatase receptor type N2)
- RAD51B (RAD51 paralog B)
- ADARB1 (adenosine deaminase RNA specific B1)
- HM13 (histocompatibility minor 13)
- PLIN2 (perilipin 2)
- NFE2L1 (NFE2 like bZIP transcription factor 1)
- MBNL2 (muscleblind like splicing regulator 2)
- HIVEP1 (HIVEP zinc finger 1)
- PGM3 (phosphoglucomutase 3)
- DUSP16 (dual specificity phosphatase 16)
- PPARD (peroxisome proliferator activated receptor delta)
- RASA2 (RAS p21 protein activator 2)
- EEF1A1 (eukaryotic translation elongation factor 1 alpha 1)
- MTSS1 (MTSS I-BAR domain containing 1)
- RAI14 (retinoic acid induced 14)
- SLC2A1 (solute carrier family 2 member 1)
- ZBTB38 (zinc finger and BTB domain containing 38)
- SQSTM1 (sequestosome 1)
- ACSL5 (acyl-CoA synthetase long chain family member 5)

Decreased expression (100):
- IGF2 (insulin like growth factor 2)
- SERPINE1 (serpin family E member 1)
- APOB (apolipoprotein B)
- APOA2 (apolipoprotein A2)
- EML4 (EMAP like 4)
- TPT1 (tumor protein, translationally-controlled 1)
- FBF1 (Fas binding factor 1)
- ACSL4 (acyl-CoA synthetase long chain family member 4)
- ELL2 (elongation factor for RNA polymerase II 2)
- FN1 (fibronectin 1)
- GPC3 (glypican 3)
- TM4SF1 (transmembrane 4 L six family member 1)
- ITPR2 (inositol 1,4,5-trisphosphate receptor type 2)
- VPS54 (VPS54 subunit of GARP complex)
- TRIM26 (tripartite motif containing 26)
- PTPRM (protein tyrosine phosphatase receptor type M)
- TMEM123 (transmembrane protein 123)
- PABPC1 (poly(A) binding protein cytoplasmic 1)
- A2M (alpha-2-macroglobulin)
- HSP90AA1 (heat shock protein 90 alpha family class A member 1)
- SLC38A2 (solute carrier family 38 member 2)
- GAPDH (glyceraldehyde-3-phosphate dehydrogenase)
- FTL (ferritin light chain)
- PEG10 (paternally expressed 10)
- RBM39 (RNA binding motif protein 39)
- PTBP3 (polypyrimidine tract binding protein 3)
- ZMYND8 (zinc finger MYND-type containing 8)
- LYZ (lysozyme)
- JMJD1C (jumonji domain containing 1C)
- LRMDA (leucine rich melanocyte differentiation associated)
- RPS6 (ribosomal protein S6)
- CAMK2N1 (calcium/calmodulin dependent protein kinase II inhibitor 1)
- GPAM (glycerol-3-phosphate acyltransferase, mitochondrial)
- SERPINA3 (serpin family A member 3)
- PEG3 (paternally expressed 3)
- MAML2 (mastermind like transcriptional coactivator 2)
- UBE2D2 (ubiquitin conjugating enzyme E2 D2)
- CP (ceruloplasmin)
- SOS1 (SOS Ras/Rac guanine nucleotide exchange factor 1)
- RBM25 (RNA binding motif protein 25)
- MTUS1 (microtubule associated scaffold protein 1)
- RPS24 (ribosomal protein S24)
- PTPN12 (protein tyrosine phosphatase non-receptor type 12)
- FNDC3B (fibronectin type III domain containing 3B)
- STAU1 (staufen double-stranded RNA binding protein 1)
- NKD1 (NKD inhibitor of Wnt signaling pathway 1)
- SELENOP (selenoprotein P)
- MAP4K4 (mitogen-activated protein kinase kinase kinase kinase 4)
- PTTG1IP (PTTG1 interacting protein)
- PDGFB (platelet derived growth factor subunit B)
- RPL11 (ribosomal protein L11)
- RPLP0 (ribosomal protein lateral stalk subunit P0)
- APOH (apolipoprotein H)
- ITIH2 (inter-alpha-trypsin inhibitor heavy chain 2)
- APOE (apolipoprotein E)
- ABCA1 (ATP binding cassette subfamily A member 1)
- RPL35A (ribosomal protein L35a)
- SLC6A14 (solute carrier family 6 member 14)
- PHYHIPL (phytanoyl-CoA 2-hydroxylase interacting protein like)
- MALT1 (MALT1 paracaspase)
- PERP (p53 apoptosis effector related to PMP22)
- MBNL3 (muscleblind like splicing regulator 3)
- DENND4A (DENN domain containing 4A)
- ARID3A (AT-rich interaction domain 3A)
- MDM2 (MDM2 proto-oncogene)
- NIPBL (NIPBL cohesin loading factor)
- PRAG1 (PEAK1 related, kinase-activating pseudokinase 1)
- ADGRG6 (adhesion G protein-coupled receptor G6)
- EPS8 (EGFR pathway substrate 8, signaling adaptor)
- NPR2 (natriuretic peptide receptor 2)
- PHF21A (PHD finger protein 21A)
- MAN1A1 (mannosidase alpha class 1A member 1)
- ITGA1 (integrin subunit alpha 1)
- SCN9A (sodium voltage-gated channel alpha subunit 9)
- CFB (complement factor B)
- RRBP1 (ribosome binding protein 1)
- NUCKS1 (nuclear casein kinase and cyclin dependent kinase substrate 1)
- PRRC2C (proline rich coiled-coil 2C)
- SESTD1 (SEC14 and spectrin domain containing 1)
- PLA2G2A (phospholipase A2 group IIA)
- H1-0 (H1.0 linker histone)
- ROBO1 (roundabout guidance receptor 1)
- TFPI (tissue factor pathway inhibitor)
- RALGAPA2 (Ral GTPase activating protein catalytic subunit alpha 2)
- ROCK2 (Rho associated coiled-coil containing protein kinase 2)
- PTCHD4 (patched domain containing 4)
- RPS21 (ribosomal protein S21)
- DOCK4 (dedicator of cytokinesis 4)
- PPP2R5E (protein phosphatase 2 regulatory subunit B'epsilon)
- ARHGAP12 (Rho GTPase activating protein 12)
- GCC2 (GRIP and coiled-coil domain containing 2)
- PEBP1 (phosphatidylethanolamine binding protein 1)
- TPST1 (tyrosylprotein sulfotransferase 1)
- VDAC1 (voltage dependent anion channel 1)
- NPEPPS (aminopeptidase puromycin sensitive)
- P4HA1 (prolyl 4-hydroxylase subunit alpha 1)
- MAP3K2 (mitogen-activated protein kinase kinase kinase 2)
- KIF5B (kinesin family member 5B)
- KPNB1 (karyopherin subunit beta 1)
- CST3 (cystatin C)

Gene set: NG25_HepG2/C3A
NG25 perturbation in HepG2/C3A cell line (Tahoe Therapeutics)
